# transfection with siRNA targeting metastasis suppressor CD82 GSE53668 mcf7:239

Organism: Homo sapiens
Source: Enrichr library MCF7 Perturbations from GEO
Set type: genes differentially expressed in MCF7 cells after a perturbation
Resource: http://www.ncbi.nlm.nih.gov/geo/

Up-regulated or higher (351):
HSD17B10, TOMM6, C1D, CMC1, UQCR11, COX7B, EBAG9, SNHG32, RTRAF, MRPL50, LSM5, BCAP31, ISOC1, LINC00992, AP1S1, C19orf33, MRPL33, ARL6IP5, PSME1, DECR1, SLC25A6, MRPS33, RPLP0, ISG15, MT-CO3,
UQCR10, BASP1, COX14, SUCO, LXN, PPIB, MRPL22, PSMA6, ANXA2, CNIH1, PFN1, CALML5, OCIAD2, PARK7, RPL35A, SNHG8, TATDN1, MPLKIP, SOD1, RPL4, MRPL10, CLTA, TMBIM6, CLIC1, ISCU,
NDUFB9, NDUFB4, TMEM14C, CSTB, EEF1B2, MRPL53, UQCRQ, EEF1A2, LGALS1, ATP5MC2, EIF3M, H2BC5, RNASEK, LAMTOR4, TAX1BP3, MRPS21, ARMCX6, SSR2, TMA7, ALCAM, PRDX5, CUTA, H2BC12L, ATRAID, LAMTOR5,
H2AC19, GABARAPL2, MSMB, ST13, B2M, DPM1, SYBU, COX7A2, NDUFA3, NDUFC1, FXYD3, FTL, COX6A1, HIGD1A, NDUFB1, PPP4C, ARPC1B, SBDS, RPS8, COX7C, HSPE1, SF3B5, ARF5, SNX3, PRDX4,
RPA3, SNHG19, ARPC3, NDUFA12, RAB13, ATF4, MCTS1, NDUFB3, RPL13A, ATP5MC1, COMMD6, UBA52, ZNHIT1, SRP19, GAS5, TMEM258, SPAG7, CETN3, H2BC12, RPL34, S100A11, EIF3G, TRMT112, RPL19, MYL12B,
UQCRFS1, PEBP1, NPTN, SF3B6, MYL12A, RHOC, TXN, EEF2, SEM1, CYC1, UQCRB, PPP3CA, METTL5, SUPT4H1, GSTM3, CHURC1, LOC100129361, NDUFS3, POLR2K, CCNH, TOMM7, PSMB5, FBL, OST4, PRDX1,
NAA38, IFITM3, RBX1, PKIB, ATP6V0B, PDCD10, HSPA1A, NAA50, TMEM14A, CSNK2B, APEX1, RRAGA, COX8A, MRPL36, ZFAS1, QARS, ATP5ME, SNRPD3, RPL22L1, COX5B, COPS5, RPL28, RPL17, MT2A, ARF4,
EOLA2, CHMP5, PSMD10, RAN, UQCRC2, MIF, POLR1D, PAPSS2, UFC1, ANAPC13, COXFA4, BLVRB, ATP5MG, TCEAL3, OAZ1, S100P, ZNG1A, SCP2, TMSB10, PRR13, CHCHD2, SEC61G, ABRACL, ATP5MJ, SNRPF,
EIF3E, RSL24D1, LAMTOR1, EIF4B, MT1X, CA2, DNAJA1, AHSA1, COX6B1, C1QBP, PAIP2, TMEM205, ELOC, CYSTM1, FAM217B, ENOPH1, SUMO2, EPB41L4A-AS1, LAPTM4A, MAGED1, EEF1G, RPL8, RPL26, HIGD2A, PTRH2,
PPA1, SPCS1, H2AC6, VAMP8, EIF3F, ATP5MC3, LYRM1, MGP, PIGP, ORMDL2, NDUFAB1, TCEAL4, ZNG1F, ATP5PF, SH3BGRL, EDF1, PEDS1-UBE2V1, PDCL3P4, RLN2, RPL26L1, ATP5PB, NDUFA1, RPL3, SNHG6, DAD1,
S100A10, CDC26, RPL11, ZCRB1, PGAM1, C12orf75, PSMC5, ATP5F1C, ISCA2, PPIC, LOC645722, RPL36, RPL23, RPS9, RPL22, NDUFA8, NSA2, CD63, NHP2, RABAC1, OTUD6B-AS1, AMZ2, PHB2, TSPYL4, CLDN7,
RTN4, GMFB, MITD1, FIS1, MDH1, ARMCX1, COX17, RPL14, BRK1, NEDD8, SNHG7, TCEAL1, RPS14P3, MT1HL1, PTRHD1, PSMB6, VAMP7, MMADHC, MAL2, NDUFS5, RPL29, CDKN1B, USP32P2, TMEM60, SEC61B,
ATP6V1G1, EIF3K, CLIC3, NOP10, SSR4, RAB25, NDUFB2, AGR3, ATOX1, IFITM2, SRP14, CIAO2A, TMEM126A, EIF3H, CHCHD1, HILPDA, PSMA1, ARMCX3, MRFAP1L1, OSTC, MICU2, CTSL, UTP3, EOLA1, NAP1L1,
CHMP2A, PFDN5, SNRPD2, NOP53, MORF4L1, ATP5PD, RPS13, PSMG2, UQCRH, STUB1, ELOB, ATP6V1F, SMIM26, ATP6V1E1, NME1, GPX4, COMMD8, NDUFB11, RPL36AL, DSTN, SEC11A, NPC2, LOC728825, PSMB3, MDH2,
RPL27

Down-regulated or lower (249):
HSP90AA1, NBPF11, P4HB, HNRNPH1, BRI3BP, PPP1CC, RAD51C, NBPF15, ENO1, XPOT, PPM1D, SNRPA1, TPT1, MELK, CDKN3, MCM2, RRM2, OAT, HIF1A, UHRF1, SUPT16H, RAP1B, ITGAV, ARL6IP1, ARPC1A,
GET1, SNRNP25, DAZAP2, EIF4A1, RPL35, GNAS, HMGB3, MT-CO2, RBBP7, MIR1244-3, CDK1, ATP5F1B, PTGES3, DEK, TYMS, PTBP3, ZWINT, SRRM1, RPS20, TFF1, NET1, NONO, UGDH, POLE3, TOP2A,
SPINT2, IDH1, CCND1, SLC38A2, PTMA, MTHFD2, ELOVL7, RPL30, EEF1A1P9, SNX17, RPL23A, TUBD1, RHOBTB3, RCN2, RPL37A, H2AZ2, HNRNPK, RPS29, NUSAP1, TUBA1A, SLIRP, PTTG1IP, HDAC1, TUBB3, DDX21,
ALYREF, KRT8, SAPCD2, PBK, CCT5, HSPD1, CCNA2, CS, ANLN, CDK4, CALM1, MT-ND3, AURKA, DHX15, EPCAM, LDHA, RPL41, RUMY4, LPCAT1, DYNC2I2, SET, TUBG1, BUB1B, NUCLEOLIN, RPS21,
RPSA, CBX1, TMED2, SPPL2A, RPS4X, YWHAZ, RPS27, EIF4G2, TUBB, CALM2, GCH1, ATP6AP1, LINC00052, LAPTM4B, ZWILCH, GGCT, RPL13AP6, RPL32, ILF2, KARS1, UBC, LRP11, CD81, BMI1, UBE2S,
LRRC59, ATP5F1A, TMX1, PRC1, NBPF10, CDK2AP1, TMSB4X, NELFCD, ACTG1, DDX5, H4C3, DKK1, BRIP1, HMGB2, TUBA1B, EIF5, TXNDC5, SETP4, GAPDH, TPX2, NCAPG2, HNRNPA0, HUWE1, CPNE3, SRSF1,
SRSF2, DCAF6, PCBP1, ZFYVE21, PAICS, HNRNPUL2-BSCL2, H2AZ1, USP1, GINS1, CYFIP1, SUMO3, DDX39A, RACGAP1, SLC25A5, TRIP13, HNRNPA2B1, ATP6V0E1, HMGN2, DHCR24, H3-3B, IDI1, TSPAN13, HEXB, GPRC5A, EIF3CL,
HMGB1, CDH1, RHOA, FEN1, GID8, UNG, HMMR, ATAD2, TUBA1C, RPS18, MAPK6, LUZP6, DCPH1, GPD1L, GLO1, GNPNAT1, CCT6A, KPNA2, POLR2G, RPS2, GMNN, PRKAR1A, TMEM64, CEP55, RAD23B,
MTMR4, POLR3K, SLC39A6, LGALS3, DLD, KRT18, PGRMC1, GDI2, NBPF14, CCT2, IRAK1, CCNB1, RCC2, LMNB1, MT-ATP6, YWHAQ, EIF4A3, RPS6KB1, RPL21, CCT4, RPS15A, NAE1, RPN2, SRSF9, MTHFD1,
SULF2, RPL39, NPM1, H3P6, PRR11, HNRNPA1L2, MT-CO1, TUBB4B, MCM7, NUCKS1, SRSF3, HSPA8, PABPC3, ACTB, GFRA1, OLA1, HNRNPAB, EEF1A1, RPS24, MEST, TPD52, PDIA6, KIF20A, AGR2

Study: GSE53668
